Organism: Homo sapiens
Source: Harmonizome dataset NIBR DRUG-seq U2OS MoA Box Gene Expression Profiles
Set type: drug perturbation
Association: gene-drug perturbation associations by differential expression of gene following drug perturbation
Measurement: gene expression by RNA-seq

Increased expression (3):
- ALDH7A1 (aldehyde dehydrogenase 7 family member A1)
- TIMM8B (translocase of inner mitochondrial membrane 8 homolog B)
- VAPA (VAMP associated protein A)

Set: DD-16-RV85_1uM
Dose=1uM, Methyl 2-{[(2-imino-4-oxo-1,3-thiazolidin-5-yl)acetyl]amino}-4,5-dimethylthiophene-3-carboxylate, Secreted Frizzled-related Protein-1 (SFRP-1) Inhibitors targeting SFRP1 (Novartis, 3147886)
Link: https://pubchem.ncbi.nlm.nih.gov/compound/3147886
